# estradiol mus musculus gpl4134 gse23072 chdir (part 1 of 2)

Organism: Mus musculus
Source: Enrichr library Drug Perturbations from GEO 2014
Set type: genes differentially expressed after treatment with a drug or compound
Resource: http://www.ncbi.nlm.nih.gov/geo/

Up-regulated or higher (5650):
1110006E14RIK, 1600012H06Rik, 1600014C10Rik, 1600022D10Rik, 1700007J24Rik, 1700007L15Rik, 1700018A04Rik, 1700034J04Rik, 1700040A12Rik, 1700048J15Rik, 1700062A02Rik, 1700063H04Rik, 1700095J03Rik, 1700110C19Rik, 1700112M02Rik, 1700125G22Rik, 1810034E14Rik, 2010015P12RIK, 2010106E10Rik, 2010110K18Rik, 2010305C02RIK, 2310016D03Rik, 2310031A07Rik, 2310047K21Rik, 2310050P20Rik,
2310068J16Rik, 2510009E07Rik, 2510039O18Rik, 2510042O18Rik, 2700049A03Rik, 2810047J09Rik, 2810416A17Rik, 2810427A07Rik, 2810474C18Rik, 2900026A02Rik, 3110001I22RIK, 3110018I06Rik, 3830403N18Rik, 3830408C21Rik, 4833420G17Rik, 4921516A02Rik, 4921518B13Rik, 4921519G19Rik, 4921534E14Rik, 4930401B06Rik, 4930419G24Rik, 4930432B10Rik, 4930434F21Rik, 4930437M23Rik, 4930447C04Rik,
4930455C13Rik, 4930455J16Rik, 4930456L15Rik, 4930473D10Rik, 4930479H17Rik, 4930519G04Rik, 4930519N06Rik, 4930522P08Rik, 4930526A20Rik, 4930532G15Rik, 4930539N22Rik, 4930551I15Rik, 4930556A20Rik, 4930556M19Rik, 4930562D21Rik, 4930562F17Rik, 4930563M21Rik, 4930564C03Rik, 4930568G15Rik, 4930570E01Rik, 4931422A03Rik, 4931432P07Rik, 4932441J04Rik, 4932442E05Rik, 4933416O17Rik,
4933424M12Rik, 5033423O07Rik, 5530601H04Rik, 5730410E19RIK, 5730420F10Rik, 5730424H11Rik, 5730510P18Rik, 5830417I10Rik, 5930403L14Rik, 6030458C11Rik, 6330409D20Rik, 6330549D23Rik, 6720462K09Rik, 6720475M21Rik, 8030474K03Rik, 9030407P20Rik, 9130004C02Rik, 9330154J02Rik, 9330210C06, 9430002A10Rik, 9530026P05Rik, 9530029O12Rik, 9530080O11Rik, 9630041G16Rik, 9930012K11Rik,
a, A130013F12Rik, A130015J22Rik, A1cf, A230055J12RIK, A230107N01Rik, A2m, A530058O07Rik, A530076I17Rik, A630052C17Rik, A630072M18Rik, A730011C13Rik, A730032A03Rik, A730081D07Rik, A930001A20Rik, A930025A13Rik, A930037O16Rik, A930038B10Rik, AA517446, AA881470, Aadac, Aadat, Aak1, Aamdc, Aamp,
Aars1, Aasdhppt, Loricrin, AAV3GP1, AB124611, Abca1, Abca14, Abca3, Abca8a, Abcb10, Abcb1b, Abcb6, Abcb8, Abcc2, Abcc3, Abcc4, Abcc5, Dcc, Abce1, Abcf2, Abcg3, Abhd18, Abhd2, Abhd4, Abhd5,
Abi3, Abl2, Abr, Abracl, Abtb1, Acaa1a, Acaa2, Acad11, Acad9, Acads, Acap3, Acat1, ACCB2, Accs, Accsl, Ace, Ace2, Acer3, Ache, Acin1, Ccr9, Ackr2, Acmsd, Acot7, Acot9,
Acoxl, Acp6, Acsf2, Acsl5, Acsm5, Acss1, Acss2, Actl6a, Actn1, Actn2, Actn3, Actr1a, Actr2, Actr6, Actr8, Acvr2b, Acy3, Ada, Adam18, Adam22, Adam24, Adam29, Adam33, Adam7, Adam9,
Adamts13, Adamts3, Adamts5, Adamts8, Adamts9, Adamtsl1, Adamtsl2, Adamtsl3, Adck5, Adcy1, Adcy2, Adcy3, Adcy4, Adcyap1, Add2, Add3, Adgrf2, Adgrl3, Adgrv1, Adhfe1, Adipor1, Adipor2, Adk, Ado, Adora3,
Adra1a, Adra1d, Adrb1, Adsl, ADSS, Aen, AFAP1-AS1, Afap1l2, Afdn, Afg3l1, Afg3l2, AFT2, Agap1, AGAS, Agbl1, Agbl5, Ager, Agk, Agmo, Agpat3, Agpat4, Agps, Agr2, Agrn, Agtpbp1,
Agtr1a, Agtr1b, Ahi1, AI414108, AI449595, AI462493, AI481227, AI481772, AIDB, Prg3, Aimp1, Ak2, Ak4, Ak8, Akap13, Akap7, Akap8, Akip1, Akirin2, Akna, Akr1b8, Akr1c19, AKR1C2, AKR7A3, Akt1,
Akt1s1, Akt2, Aktip, Alas1, Alb, Aldh16a1, Aldh18a1, Aldh1l1, Aldob, Aldoc, ALG1_PREDICTED, Alkbh1, Alkbh2, Alkbh3, Alkbh4, Allc, Alox12b, Alox12e, Alox5, ALPHA-EST1, Alpl, Als2, Als2cl, Alx1, Alx3,
Ambp, Amdhd2, Amer2, Amhr2, Amotl1, Ampd2, Ampd3, AMTB, Amz2, AN0689.2, AN1251.2, AN3079.2, AN4164.2, AN5819.2, AN7102.2, AN7558.2, AN7730.2, AN8275.2, AN8407.2, AN8704.2, Anapc1, Anapc13, Anapc16, Anapc2, Angel1,
Angel2, Angptl1, Angptl7, Ank, Ank2, Ank3, Ankef1, Ankfn1, Ankfy1, Ankib1, Ankrd1, Ankrd11, Ankrd13a, Ankrd16, Ankrd17, Ankrd27, Ankrd44, Ankrd50, Anks3, Anks4b, Anks6, Ano4, Anp32b, Antxr2, Anxa1,
Anxa3, Anxa4, Anxa6, Anxa7, Anxa9, Ap1g1, Ap1m1, Ap1m2, Ap1s1, Ap1s2, Ap2a1, Ap2b1, Ap3b1, Ap3d1, Ap3m1, Ap3m2, Ap3s1, Ap4b1, Ap4e1, Apba1, Aph1c, Aplp1, Aplp2, Apobec2, Apobr,
Apod, Apol8, Apol9a, Apold1, App, Appl1, APS2, Aqp2, Aqp3, Aqp8, Aqp9, Araf, Arap1, ARC15, Areg, Arf1, Arfgap3, Arfgef2, Arfip2, Por, Arfrp1, ARGE, ARGG, Arhgap1, Arhgap11a, Arhgap18,
Arhgap20os, Arhgap10, Arhgap26, Arhgap29, Arhgap8, Arhgdia, Arhgef1, Arhgef15, Arhgef16, Arhgef17, Arhgef3, Arhgef40, Arid1a, Arid2, Arid4b, Arid5a, Arid5b, Arl1, Arl14ep, ARL17B, Arl3, Arl4a, Arl5b, Arl5c, Arl6ip5,
Arl8a, Arl8b, Armc2, Armc8, Armcx1, AROA, AROM, Arpc1b, Arpc4, Arpp19, Arpp21, Arrb2, Arrdc1, Arsi, Arsk, ARTJ, As3mt, Asap1, Asb8, Asf1a, Asgr2, Ash1l, Ash2l, Asic2, Asnsd1,
Aspa, Aspscr1, Asrgl1, Asxl1, Asxl3, Atad3a, Atat1, Atcay, Atf2, Atf3, Atf4, Atf5, Atf7, Atf7ip, Atg12, Atg13, Atg16l1, Atg2a, Atg2b, Atg3, ATG4, Atp10b, Atp11a, Atp11b, Atp13a5,
Atp1a1, Atp1a2, Atp1a3, Atp1b2, Atp23, Atp2a1, Atp2a2, Atp2b2, Atp2c1, Atp5f1a, Atp5if1, Atp5mc2, Atp5pb, Atp5pd, Atp5pf, Atp6v0a1, Atp6v0a4, Atp6v0b, Atp6v0d1, Atp6v0e2, Atp6v1d, Atp6v1h, Atp8a1, Atp8b1, Atp8b4,
Atxn1, Atxn10, Atxn1l, Atxn2, AU015601, AU018829, AU021169, Auh, AW011738, AW544981, AW551984, AW556253, AW742864, AY036118, Aym1, Azin1, B130019D13Rik, B230208H11Rik, B230217C12Rik, B230219D22Rik, B3gat2, B3gat3, B3GNT1, B3gnt7, B430305J03Rik,
B4galt1, B4galt3, B4galt5, Baat, Babam1, Babam2, Bace2, Bach1, Bag2, Bag3, Bag4, Bag6, Bambi, Banp, Barhl1, Barx1, Bax, Baz1b, Bbox1, Bbs2, Bbs4, Bbx, BC003266, BC003940, BC006779,
BC018507, BC020535, BC023814, BC030336, BC037393, BC046404, BC048507, BC057893, BC060632, BC061194, Bcam, Bcap29, Bcap31, Bcar3, Bcas2, Bcat1, Bcl10, Bcl2l1, Bcl2l15, Bcl3, Bcl6, Bcl6b, Bcl7c, Bcorl1, Bcr,
Bdh1, Bdkrb1, Bdkrb2, Bdp1, BEAT-IC, Becn1, Bend6, Bex1, Bfsp1, Bhlhe40, Bicc1, Bicdl2, BIF, BIGMAX, BIM1, Blk, Bltp2, Bltp3b, Bmal1, Bmp2k, Bmp4, Bmp5, Bms1, Bmyc, Bod1,
Bod1l, Bok, BOLA2B, Bop1, Bpgm, Bpifa3, Bpnt1, Bptf, Braf, Brca1, Brd4, Brd7, Brd8, Bri3bp, Brinp3, Brms1l, Brs3, Brsk2, Brwd1, BSG25D, Bsn, Bst1, Bst2, Btbd10, Btbd17,
Btbd3, Btf3, Btf3l4, Btg2, Btrc, Bub1, Bud23, Bud31, BWK1, Bysl, Bzw2, C030005K06Rik, C030017D09Rik, C10ORF116, C11ORF24, C11ORF30, C11ORF65, C11ORF67, C12ORF50, C12ORF51, C12ORF57, C130093G08Rik, C13ORF27, C13ORF45, C14ORF145,
C14ORF156, C14ORF166, C14ORF182, C14ORF183, C14ORF2, C16ORF42, C16ORF44, C16ORF48, C16ORF52, C16ORF62, C16ORF68, C16ORF80, C17ORF42, C17ORF59, C17ORF70, C17ORF75, C17ORF78, C17ORF85, C18ORF22, C19ORF12, C19ORF52, C1galt1, C1ORF121, C1ORF131, C1ORF157,
C1ORF183, C1qbp, C1ql3, C1qtnf3, C1qtnf4, C1qtnf5, C1qtnf6, C1ra, C20ORF174, C20ORF175, C20ORF181, C20ORF27, C20ORF79, C20ORF96, C21ORF122, C22ORF31, C22ORF36, C230011H18Rik, C2cd2, C2ORF25, C2ORF27A, C2ORF29, C2ORF37, C330006P03Rik, C3ar1,
C3ORF34, C3ORF62, C4bp, C4ORF20, C4ORF26, C4ORF3, C4ORF31, C4ORF48, C530043K16Rik, C5ORF30, C5ORF47, C5ORF58, C6ORF106, C6ORF108, C6ORF113, C6ORF125, C6ORF128, C6ORF189, C6ORF47, C6ORF70, C77058, C77494, C77591, C77623, C77808,
C77874, C78228, C78515, C78809, C78888, C79015, C79296, C7ORF16, C7ORF27, C80581, C85143, C85181, C86544, C87312, C8ORF33, C8ORF37, C9ORF123, C9ORF142, C9ORF156, C9ORF165, C9ORF52, C9ORF69, C9ORF80, C9ORF86, C9ORF91,
C9ORF93, Ca11, Ca4, Ca5a, Ca5b, Ca8, Ca9, Cab39, Cables2, Cabyr, Cachd1, Cacna1a, Cacna1c, Cacna1e, Cacna1h, Cacna1i, Cacna2d2, Cacnb1, Cadm1, Cadps2, CAH, Calb1, Cald1, Calm2, Calm3,
Calm4, Calml4, Calu, Camkk2, Camsap1, Camsap2, Camta1, Camta2, Canx, Capn13, Capn7, Capn9, Caprin1, Capstert, Cpb2, Card10, Carhsp1, Cars1, Cars2, Casp14, Casp2, Casp3, CASP5, Casp7, Catsperb,
CATX-1, Cav2, Cavin2, Cbfa2t2, Cbfb, Cbl, Cblb, Cbll1, Cbln1, CBR3-AS1, CBWD6, Cby1, Ccar1, Ccdc106, Ccdc12, Ccdc124, Ccdc125, Ccdc13, Ccdc137, Ccdc141, Ccdc171, Ccdc182, Ccdc198, Ccdc28b, Ccdc40,
Ccdc43, Ccdc54, Ccdc63, Ccdc69, Ccdc70, Ccdc81, Ccdc82, Ccdc85b, Ccdc91, Cckar, Ccl12, Ccl20, Ccl6, Ccm2, Ccn1, Ccn4, Ccna1, Ccna2, Ccnb1ip1, Ccnc, Ccnd1, Ccnd2, Ccng2, Ccni, Ccnk,
Ccnl1, Ccp110, Ccpg1, Ccr7, Ccsap, Cct2, Cct4, Cct5, Cct7, Cct8, Cd109, Cd163, Cd180, Cd1d1, Cd200, Cd22, Cd24a, Cd274, Cd2bp2, Cd300e, Cd320, Cd36, Cd38, Cd40lg, Cd44,
Cd48, Cd6, Cd69, Cd7, Cd70, Cd79b, Cd9, Cd93, Cd99, Cd99l2, CD99P1, Cda, Cdadc1, Cdan1, Cdc14b, Cdc23, Cdc37, CDC40_PREDICTED, Cdc42, Cdc42bpb, Cdc42ep5, Cdc42se1, Cdc73, Cdh1, Cdh11,
Cdh16, Cdh23, Cdh26, Cdh3, Cdh4, Cdk12, Cdk13, Cdk14, Cdk18, Cdk5r1, Cdk6, Cdk7, Cdkl5, Cdkn1a, Cdkn1b, Cdkn2aip, Cdr2l, Cdsn, Cdt1, Ceacam12, Ceacam19, CEACAM8, Cebpz, Celf2, Celf4,
Celsr2, Celsr3, Cemip, Cenatac, Cenpa, Cenpb, Cenpl, Cenpn, CENPVP1, Cep120, Cep152, Cep170, Cep192, Cep290, Cep295, Cep57, Cep63, Cep68, Cep76, Cep83, Cep89, Cep97, Cers2, Cers5, Cers6,
Cert1, Ces1g, CES2, Ces2c, Ces2g, Cetn1, Cetn3, Cfap43, Cfap68, Cfap91, Cfhr4, Cfl2, Cflar, Cftr, CG10035, CG10166, CG10253, CG10361, CG10754, CG11044, CG11196, CG11357, CG12071, CG12184, CG12378,
CG1332, CG13841, CG14107, CG14265, CG14438, CG14615, CG14818, CG15109, CG1552, CG15594, CG1640, CG16717, CG17129, CG17324, CG17490, CG17664, CG17752, CG1789, CG18213, CG18249, CG18265, CG18558, CG2095, CG2871, CG30293,
CG30355, CG30459, CG31246, CG31550, CG31690, CG31810, CG32210, CG32262, CG32613, CG32827, CG3328, CG3517, CG3597, CG3651, CG3906, CG4616, CG4911, CG5169, CG5217, CG5381, CG5385, CG5625, CG5846, CG5955, CG6283,
CG6568, CG6638, CG6694, CG6792, CG7017, CG7075, CG7532, CG7843, CG7881, CG8010, CG8065, CG8066, CG8177, CG8414, CG8813, CG8838, CG9235, CG9307, CG9410, CG9675, Cggbp1, Chac2, Chaf1b, Chchd1, Chchd2,
Chchd3, Chd1l, Chd2, Chd6, Chd7, Chd8, Chd9, Chek1, Chfr, CHI3L2, Chid1, Chil4, Chm, Chml, Chmp1a, Chmp1b, Chmp5, CHOQ, Chpf, Chpf2, Chrd, Chrna1, Chrna10, Chrna9, Chrnb3,
Chst14, Chst15, Chst3, Chst5, Ciao1, Ciao2a, Cib1, Cilk1, Cimap1d, Cinp, Cipc, Cisd1, Cited1, Cited4, Ciz1, Ckap2l, Ckap4, Ckmt1, Ckmt2, Clasp1, Clasrp, Clca4a, Clcc1, Clcf1, Clcn4,
Clcn5, Cldn18, Cldn23, Cldn3, Clec10a, Clec11a, Clec2g, Clec3b, Clec4a2, Clec4b1, Clec4e, Clec5a, Clgn, Clic3, Clic6, Clk1, Clk2, Clk3, Clmp, Cln8, Clp1, Clps, Clpx, Clrn1, Clstn2,
CLTCL1, Cltrn, Cmbl, Cmip, Cmpk2, Cmss1, Cmtm3, Cmtm4, Cmtm7, Cnep1r1, Cnga2, Cnih1, Cnih4, CNIH_PREDICTED, Cnn1, Cnn2, Cnnm2, Cnnm4, Cnot2, Cnot9, Cnpy3, Cnst, Cntfr, Cntln, Cntn1,
CNTNAP3B, Coa7, Cobl, Cog5, Cog7, Col16a1, COL21A1, Col22a1, Col25a1, Col27a1, Col2a1, Col4a1, Col4a4, Col4a5, Col4a6, Col5a1, Col6a4, Col9a2, Colgalt2, Commd1, Comp, Comt, Copa, Copb2, Cope,
Cops3, Copz1, Coq2, Coq3, Coq8a, Corin, CORN, Coro1b, Cox10, Cox11, Cox18, Cox6b2, Cox7c, Coxfa4, Coxfa4l2, Cpa2, Cpa3, Cpeb2, Cpeb3, Cpeb4, Cped1, Cplx1, Cplx4, Cpm, Cpne2,
Cpne4, Cpne5, Cpq, Cpsf2, Cpsf4, Cpsf6, Cpsf7, Cpt2, Cpvl, Cpxm1, CR16, Cr1l, Crat, Crb3, Crbn, Creb3, Creb3l2, Creb3l4, Crebrf, Creg1, Crhr2, Crim1, Cript, Crisp3, Crkl,
Crmp1, Crppa, Crtc1, Crx, Cry1, Cryab, Cryba4, Crybg2, Crygb, Crygd, Cryl1, Crym, Cryzl1, Csf2rb2, Csf3r, Csgalnact1, Csl, Csmd1, Csn3, Csnk1a1, Csnk1d, Csnk1e, Csnk1g3, Csnk2a1, Csnk2b,
Csrp1, Csrp3, Cstf2, Cstf2t, Cstf3, Cstl1, CSW, Ctbp1, Ctdsp1, Gip, Ctdspl, Ctdspl2, Ctf1, Cthrc1, Ctla4, Ctnnal1, Ctnnb1, Ctnnd1, Ctns, Ctps2, Cts7, Ctsa, Ctsb, Ctsd, Ctsh, Ctsz,
Cttn, Cttnbp2nl, CTVGP1, Ctxn1, Cubn, Cul1, Cul3, Cul9, Cuzd1, Cwc25, Cwc27, Cwf19l2, Cx3cl1, Cxcl17, Cxcr2, Cxcr4, CXORF1, CXORF39, Cxxc1, Cxxc4, Cyb561, Cyb561d2, Cyb5r1, Cyb5r4, Cyb5rl,
Cybrd1, CYCE, CYDC, Cyfip2, CYHR1, Cyp11b1, Cyp17a1, Cyp1a1, Cyp20a1, Cyp21a1, Cyp24a1, Cyp27a1, Cyp2b10, Cyp2s1, Cyp2u1, CYP4A11, CYP4F8, CYP4Z1, Cyrib, Cysltr2, Cyth2, Cytip, D030005H02Rik, D030056L22Rik,
D030059C06Rik, D10Ertd43e, D11Ertd4e, D130067C23Rik, D13Ertd776e, D16Ertd472e, D18ERTD232E, D18Ertd734e, D230022J07Rik, D230040N21Rik, D330022A01RIK, D330025C20Rik, D430041D05Rik, D630004D15RIK, D630039A03Rik, D6Ertd439e, D7Wsu130e, D930044I17Rik, D9Mgi32, Daam1, Dab2, Dancr, Dand5, Dapp1, Dazap1,
Dazap2, DBC1, Dbpht2, Dbr1, Dbt, Dcaf10, Dcaf5, Dcaf6, Dchs1, Dclk1, Dclk3, Dclre1a, Dclre1c, Dctn6, DCUC, Dcun1d1, Dcun1d3, Ddah1, Ddah2, Ddb2, Ddc, Ddi1, Ddias, Ddit3, Ddx1,
Ddx17, Ddx18, Ddx19b, Ddx21, Ddx28, Ddx39a, Ddx3x, Ddx41, Ddx47, Ddx49, Ddx50, Ddx51, Ddx55, Ddx56, Ddx6, Decr1, Def8, Cr2, Defa3, DEFB126, Dennd10, Dennd2a, Dennd2b, Dennd4c, Dennd5a,
Dennd6a, Denr, DER1, Dera, Des, DFD, Dgat1, Dgkd, Dgkq, Dguok, Dhcr24, Dhcr7, Dhrs1, DHRS12, DHRS4L2, Dhrs7b, Dhrsx, Dhx15, Dhx33, Dhx36, Dhx37, Dhx38, Dhx40, Dhx58, Diablo,
Diaph3, Dido1, Dio3, Dip2a, Dip2c, DIRAS3, Dis3, Dkc1, DKFZP434L187, DKFZP564N2472, DKFZP761N09121, DKFZP761P0212, DKFZP779O175, Dkk3, Dlat, Dlc1, Dleu2, Dlgap1, Dap3, Dlk2, Dll1, Dll3, Dll4, Dlx3, Dmap1,
Dmbx1, Dmc1, Dmd, Dmrt2, Dmrtc1b, Dmtf1, Dmwd, Dna2, Dnaaf19, Dnaaf2, Dnah3, DNAH7, Dnah8, Dnai4, Dnajb11, Dnajb12, Dnajb14, Dnajb4, Dnajc10, Dnajc12, Dnajc13, Dnajc17, Dnajc19, Dnajc2, Dnajc3,
Dnajc4, Dnajc7, Dnajc8, DNAPOL-IOTA, Dnase2b, DNAT, DNK, Dnm1, DNM1P35, Dnmt1, Doc2a, Dock1, Dock2, Dock5, Dock8, Dock9, Dohh, DOK, Dok4, Dok7, Dolk, Dpagt1, Dpcd, Dph1, Dph3,
Dpm3, Dpp3, Dpp7, Dpp8, Dppa5a, Dpt, Dpysl5, Dram1, Dram2, Drc11, Drosha, Dsc1, Dscc1, DSCR4, Dse, Dsg1a, DSRB, Dtd1, Dtnb, Dtwd1, Dtwd2, Duox1, Dusp1, Dusp12, DUSP13,
Dusp18, Dusp19, Dusp26, Dusp5, Dut, Dvl1, Dxo, Dync1i2, Dync1li1, Dync1li2, Dync2h1, Dynlrb1, Dysf, E030002G19Rik, E230015B07Rik, E230025N22Rik, E2f5, E330017L17Rik, E330024J20Rik, E430016F16Rik, E4f1, Rho, Ear3, Ebf4, Ebna1bp2,
Ece1, Ece2, Echdc2, Eci2, Eci3, Ecm1, Ecrg4, Ecscr, Ecsit, Ect2, Edem1, Edem2, Edil3, Ednrb, Eef1a1, Eef1a2, Eef1b2, Eef1e1, Eef2, Eef2k, Eeig2, Efcab14, Efhc2, Efhd1, Efhd2,
Efl1, Efr3a, Egfem1, Egfl8, Egfr, Egln2, Egln3, Ehf, Ehhadh, Ehmt1, Ehmt2, Eid1, Eid3, Eif1, Eif1a, Eif1ad, Eif2a, Eif2ak2, Eif2b2, Eif2b5, Eif2s3x, Eif3a, EIF3CL, Eif3d, Eif3g,
Eif3i, EIF3IP1, Eif4a1, Eif4a2, Eif4a3, Eif4g2, Eif4g3, Eif5, Elavl2, Elavl4, Elf1, Elf2, Elf3, Elf4, Elf5, Elmo2, Eloc, Elof1, Elovl5, Elovl6, Emb, Emc3, Emc4, Emd, Eme2,
Emilin3, Eml1, Eml5, Emx2, En1, Enam, Enc1, Eno1, Eno3, Enpp1, Enpp6, Enpp7, ENSMUSG00000072880, ENSMUSG00000073019, ENSMUSG00000074106, ENSMUSG00000074477, Entpd1, Entpd6, Eogt, Ep300, Epb41l3, Epdr1, Epg5, Epha1, Epha7,
Ephb2, Ephb4, Ephx1, Ephx2, Ephx3, Ephx4, Epm2aip1, Eps15, Eps15l1, Eps8, Eps8l2, Eps8l3, Epo, Epyc, Erbb2, Erbin, Erc1, Ercc5, Ergic2, Ergic3, Erh, Erich2, Erich3, Erlin1, Erlin2,
Errfi1, Esd, Esm1, Espn, Esrrb, Esrrg, Esyt2, Ets1, Etv1, Etv5, Evc, Evl, Evpl, Ewsr1, Exo5, Exosc8, Ext2, Eya2, Eya3, Eya4, Ezr, F2rl1, F830004M19Rik, Fa2h, Fabp2,
Fabp4, Fabp7, Fads1, Faf2, Faim, Faim2, FAM108A1, Fam110a, Fam110b, Fam114a2, Fam117b, Fam131a, Fam162a, Fam168b, Fam174b, Fam177a, Fam217b, Fam220a, Fam222b, FAM223B, Fam227a, FAM22A, Fam25a, Fam78b, FAM80B,
Fam81a, Fam81b, Fam89a, Fam91a1, Fam98a, Fanca, Fancg, Fancm, Fank1, Far1, Farp2, Farsa, Farsb, Fas, Fasn, Fastk, Fastkd2, Fastkd3, Fat2, Fat4, Fau, Fbf1, Fbh1, Fblim1, Fbn2, Fbxl12,
Fbxl2, Fbxl4, Fbxl5, Fbxl6, Fbxl7, Fbxo2, Fbxo22, Fbxo24, Fbxo3, Fbxo34, Fbxo36, Fbxo38, Fbxo4, Fbxo46, Fbxo8, Fbxw26, Fbxw4, Fbxw8, Fcf1, Fcgbp, Fcrl1, Fcrlb, Fech, Fem1b, Fem1c,
Fen1, Fermt2, Fermt3, Ferry3, Fgb, Fgd6, Fgf1, Fgf14, Fgf15, Fgf20, Fgf22, Fgf23, Fgf5, Fgfbp1, Fgfr1, Fgfr1op2, Fgfr4, Fhdc1, Fhip1a, Fhip2a, Fhl1, Fibin, Figla, Fignl1, Filip1,
Fitm2, Fiz1, Fkbp10, Fkbp11, Fkbp8, Fkbpl, FKPB, Fkrp, FKSG29, FLGB, Fli1, FLID, Flii, FLJ10490, FLJ10986, FLJ11171, FLJ12529, FLJ12716, FLJ13137, FLJ26850, FLJ32063, FLJ35024, FLJ35390, FLJ35946, FLJ41603,
FLJ41993, FLJ42627, FLJ43489, FLJ44896, Flna, Flrt2, Flt1, Flt3, Flt4, Flvcr2, FLW, Flywch1, Fmnl1, Fn1, Fnbp1l, Fndc8, Fntb, Fos, FOSR, Foxb1, Foxc2, FOXD2-AS1, Foxe3, Foxi1, Foxj2,
Foxk1, Foxl2, Foxn1, Foxn2, Foxo3, Foxq1, Frk, FRLA, Frmpd1os, FRR, Fsaf1, Fscb, Fsip1, Fstl3, Fstl4, Ftmt, FTNA, FTSY, Fubp1, Fundc1, Furin, FUT10, Fut4, Fut8, Fxr1,
Fxr2, Fxyd6, Fyb1, Fyn, Fyttd1, Fzd4, Fzd5, Fzd7, Fzd9, Fzr1, G0s2, G3bp1, G6pc3, G6pdx, Gaa, Gabarapl2, Gabbr1, Gabpb2, Gabra1, Gabrq, Gad1, Azin2, Galnt1, Galnt13, Galnt14,
Galnt3, Galr2, Galr3, Gamt, Ganab, Gap43, Gapdh, Garin2, Gars1, Gart, Gas1, Gas2l1, Gas5, Gas6, Gast, Gata3, Gata5, Gatm, Gba2, Gbgt1, Gbp2, Gbp2b, Gbp4, Gcat, Gclc,
Rgs16, Gdf1, Gdf5, Gdnf, Gdpd3, Gdpd5, Gemin4, Gemin5, GEN, Gfer, Gfi1, Gfra3, Gfus, Gga1, Gga3, Ggct, Ggh, Ggn, Ghr, Ghrh, Gigyf2, GIMAP2, Gimap6, Gin1, Gins1,
Gipr, Gjb1, Gjb3, Gjc3, Gjd3, Gje1, Gk, Glce, Gli3, Glipr2, Glis3, Glp1r, Glra2, Glra4, Glrx, Glrx3, Gls, Glt8d1, Glul, Gm10209, Gm12128, GM1515, Gm16508, Gm16845, Gm17066,
Gm19316, GM19489, GM19852, GM20021, GM20335, Gm20559, GM2701, Gm29455, Gm2a, Gm3764, Gm4117, Gm4894, Gm57858, Gm6211, Gm833, Gmds, Gmfb, Gmppb, Gnao1, Gnaq, Gnas, Gnat2, Gnb1l, Gnb3, Gnb4,
Gne, Gnl1, Gnl2, Gnl3, Gnpda1, Gns, Golga3, Golga5, GOLGA6L2, GOLGA6L9, GOLGA8A, Golm2, Golph3l, Gorasp2, Got1l1, Gp1ba, Gp1bb, Gp6, Gpa33, Gpat4, Gpatch2, Gpatch2l, Gpatch8, Gpbar1, Gpbp1l1,
Gpc3, Gpc4, Gpc6, Gpd1, Gpd2, Gper1, Gpihbp1, Gpm6b, Gpn3, Gpr107, Gpr137b, Gpr142, Gpr143, Gpr17, Gpr18, Gpr183, Gpr26, Gpr34, Gpr82, Gpr85, Gpr87, Gprc5a, Gprc5c, Gprin3, Gpx7,
Gramd2b, Grb2, Greb1, Grhl2, Grhpr, Gria1, Gria4, Grid1, Grik1, Grik3, Grin2b, Grin2c, Grk1, Grk2, Grk3, Grm2, Grm8, Grn, Grpel2, Grsf1, Gsc2, Gsdme, GSDML, Gsk3a, Gsta2,
Gsta3, Gstk1, Gstm1, Gstm4, Gsto1, Gstp1, Gstt4, Gsx1, Gtf2h4, Gtf2h5, Gtf2i, Gtf3c1, Gtf3c3, Gtpbp3, Gtpbp4, Gtpbp6, Gtpbp8, Gtse1, Guca2b, Gusb, Gvin4, Gzmc, Gzmg, H19, H1f0,
H1f10, H1f2, H1f3, H1f7, H2-D1, H2-Eb1, H2-M2, H2-Q7, H2-T22, H2-T23, H2ac12, H2ac14-ps, H2ac19, H2ac25, H2az1, H2bc1, H2bc14, H2bc21, H2bc4, H2bw2, H3f3a, H3f3b, H4c1, H6pd, Habp4,
Hadha, Hadhb, Hao2, Hapln1, Hapln2, Hapln4, Harbi1, Hars1, Haus2, Hba-a1, Hba-a2, Hbb-b1, Hbb-b2, Hbp1, HBVGP2, Hcar2, Hcfc1, Hcfc2, HCP5, Hcrt, Hcst, Hdac1, Hdac10, Hdac2, Hdac5,
Hdgf, Hdhd5, Hdlbp, Heatr5a, Heca, Hectd1, Hecw2, Helz, Hemgn, Hemk1, Hepacam, Herc1, Herc2, Herc3, Hesx1, Hey2, Hgsnat, Hhatl, Hhex, Hhipl2, Hif1a, HIF1A-AS2, Hikeshi, Hint2, Hint3,
Hip1, Hipk4, Hirip3, HIST1H2BD, Hivep3, Hk1, HLA-DMB, HLA-DOB, HLA-DPA1, HLA-DQA2, HLA-DQB1, HLA-DRA, HLA-DRB1, HLA-G, Hlx, Hmbs, Hmcn2, Hmga1, Hmgb1, Hmgb3, HMGB3P1, Hmgcl, Hmgn2, Hmgn2-ps1, Hmox1,
Hnrnpa1, Hnrnpa2b1, Hnrnpa3, HNRNPA3P1, Hnrnpab, Hnrnpd, Hnrnpdl, Hnrnpf, Hnrnpk, Hnrnpl, Hnrnpr, Hnrnpu, Hnrnpul1, HOLB, Cpd, Homer3, Homez, Hook3, HOT13, Hoxa1, Hoxa10, Hoxa11, Hoxa2, Hoxa3, Hoxa9,
Hoxb13, Hoxb7, Hoxc10, Hoxc6, Hp1bp3, HPK3, Hprt1, Hps3, Hpse, Hr, Hrk, Hs1bp3, Hs2st1, Hs3st3a1, Hs6st3, Hsbp1, Hsd17b12, Hsf2bp, Hsp90ab1, Hsp90b1, Hspa12a, Hspa13, Hspa1a, Hspa4l, HSPA6,
Hspa8, Hspb1, Hspb2, Hspb3, Hspb6, Hspbap1, Hspbp1, Htatip2, HTR7P, Htra3, Htra4, Hus1, HUTG, Hvcn1, Hyal3, Hycc2, HYDH, Hydin, HYDIN2, Hyou1, Hypk, Iars1, Icam1, Icam5, Ice2,
Icos, Id2, Id4, Ide, Idh1, Idh3b, Idi1, Idnk, Ids, Ier2, Ier3, Ifi203, Ifi204, Ifi27, Ifit1bl2, Ifitm3, Ifna6, Ifnab, Ifnar1, Ifng, Ifnk, IFNW1, Ifrd2, Ift140, Ift20,
Ift22, Ift43, Igf1, Igf2bp1, Igf2bp3, Igf2r, Igfbp3, Igh-VX24, Ighd, Ighg, Ighm, Ighmbp2, Ighv1-47, Ighv1-53, Ighv6-6, Igk-V, Igkv4-63, Igkv4-72, Igkv5-43, IGSF6-DREV1, Igsf8, Igsf9, Igtp, Iho1, Ik,
Ikbkg, Ikzf2, Ikzf5, Il13ra1, Il15, Il17a, Il1rl2, Il2, Il24, Il27ra, Il6ra, Il6st, Ilk, Ilkap, Ilrun, Immp1l, Immt, Imp4, Impdh1, Impg2, Inafm2, Incenp, Inha, Inhba, Ino80,
Ino80b, Ino80c, Inpp5d, Inppl1, Ins2, Insig1, Insm1, Ints13, Ints6, Ints9, Ipmk, Ipo5, Ipo8, Ipp, Iqcf3, Iqch, Iqgap1, Iqgap3, Irak1, Irak4, Irf2, Irf2bp1, Irf2bpl, Irf7, Irx3,
Isg15, Isg20l2, Ism1, Ist1, Isy1, Itch, Itga2, Itga4, Itga5, Itga6, Itga7, Itga8, Itgad, Itgae, Itgam, Itgb1, Itgb3, Itgb4, Itih3, Itih5, Itln1, Itm2c, Itpa, Itpkc, Itpr2,
Itprid2, Ivd, Jade1, Jag1, Jag2, Jak2, Jakmip1, Jaml, Jarid2, Jazf1, Jdp2, Jph1, Jph3, Jpt1, Jrk, Jun, Jup, KAL-1, Kalrn, Kank1, Kank3, Kansl2, Kansl3, Kat2b, Kat6a,
Katna1, Katnbl1, Katnip, Kazn, Kbtbd2, Kbtbd7, Kcna2, Kcna7, Kcnab1, Kcnc4, Kcnd3, Kcne2, Kcng1, Kcnh2, Kcnh5, Kcnh7, Elk3, Kcnip1, Kcnip2, Kcnj10, Kcnj16, Kcnj3, Kcnk10, Kcnk2, Kcnk4,
Kcnma1, Kcnn1, Kcnn4, Kcns1, Kcns3, Kctd15, Kctd17, Kctd19, Kctd5, Kctd9, Kdf1, Kdm4a, Rbp2, Kdm5c, Kdm6a, Kdsr, Khdc3, Khdc4, Khdrbs1, Khdrbs3, Khk, KIAA0240, KIAA0484, KIAA0831, KIAA1211,
KIAA1211L, KIAA1303, KIAA1305, KIAA1324, KIAA1333, KIAA1377, KIAA1600, KIAA1908, Kidins220, Kif18b, Kif1a, Kif1c, Kif20a, Kif22, Kif2a, Kif3a, Kif3b, Kif5c, Kif6, Kifc1, Kifc3, Kifc5b, Kit, Klc1, Klc2,
Klf1, Klf10, Klf15, Klf6, Klf9, Klhdc8b, Klhl12, Klhl13, Klhl14, Klhl18, Klhl2, Klhl23, Klhl24, Klhl29, Klhl3, Klhl35, Klhl36, Klhl41, Klhl5, Klk10, Klk11, Klk13, Klk14, Klk1b1, Klk1b4,
Klk1b5, KLK1C10, KLK1C7, Klrb1c, Klrd1, Klrg2, Klri2, Klrk1, Kmt2e, Kmt5a, Kmt5c, Kpna1, Kpna6, Kpna7, Kpnb1, Kprp, Kras, Kri1, Krr1, Krt12, KRT18P2, Krt23, Krt5, Krt8, Krt81,
KRTAP1-1, KRTAP10-2, Krtap2-4, Krtap5-2, Krtcap2, Ktn1, Kxd1, Kynu, L1cam, L1td1, L2hgdh, L3mbtl3, Lad1, Lama5, Lamb2, Lamb3, Lamc1, Lamtor1, Lamtor2, Lamtor3, Lamtor4, Lancl1, Lancl2, Lap3, Laptm4a,
Laptm4b, Large2, Larp1, Larp1b, Lars2, LAS, Las1l, Lasp1, Lats1, Lats2, Lbr, Lbx1, Lce1f, LCE2B, Lce3c, Lck, LCN1, Lcn9, Ldaf1, Ldb1, Ldb3, Ldhal6b, Ldlr, Ldlrad4, Ldlrap1,
Leap2, Lemd1, Lemd2, Leng8, Lepr, Leprotl1, Letmd1, Lexis1, Lgals3bp, Lgals6, Lgals8, Lgalsl, Lgi2, Lgi3, Lhfpl2, Lig3, LIGB, LILRA3, Lima1, Limch1, Limd1, Lime1, Lin37, Lin9, LINC00328,
LINC00623, LINC00633, Lipt1, Litaf, Tbx1, Lix1l, Llgl2, Lman1, Lmnb1, Lmod1, Lmx1b, Lnpep, Lnx1, LOC100039673, LOC100041077, LOC100125594, LOC100128361, LOC100130417, LOC100288152, LOC100362376, LOC100362849, LOC100365504, LOC100502835, LOC100506125, LOC100506157, LOC100506526,
LOC100506795, LOC100507033, LOC100507494, LOC100507642, LOC100862287, LOC100910156, LOC100911613, LOC100912446, LOC153277, LOC153684, LOC202181, LOC221946, LOC224503, LOC253012, LOC253039, LOC253970, LOC254808, LOC283392, LOC283508, LOC283658, LOC284561, LOC284577, LOC285014, LOC295528, LOC310946,
LOC339803, LOC340069, LOC340107, LOC344595, LOC348262, LOC374973, LOC380804, LOC380850, LOC382653, LOC389541, LOC399904, LOC400099, LOC400590, LOC400794, LOC400986, LOC401002, LOC401164, LOC401242, LOC401320, LOC401397, LOC434391, LOC439949, LOC440434, LOC440934, LOC441052,
LOC498525, LOC498918, LOC499431, LOC499584, LOC500282, LOC500300, LOC544905, LOC628101, LOC642367, LOC643650, LOC644941, LOC645638, LOC645645, LOC653160, LOC654433, LOC679129, LOC679753, LOC680590, LOC680747, LOC683603, LOC687192, LOC687346, LOC690599, LOC691722, LOC727916,
LOC727944, LOC728213, LOC728744, LOC729264, LOC729506, LOC729704, LOC729936, LOC729966, LOC730092, LOC732037, LOC78032, LOC90826, LOC96610, Lonp2, Loxl1, Loxl2, Lpar3, Lpcat3, Lpgat1, Lpin1, Lpp, Lppos, LP_0433, LP_0490, LP_0541,
LP_0688, LP_0689, LP_0781, LP_0994, LP_1132, LP_1136, LP_1140, LP_1208, LP_1397, LP_1585, LP_1692, LP_1717, LP_1738, LP_1766, LP_1911, LP_2059, LP_2246, LP_2515, LP_2744, LP_3084, LP_3130, LP_3177, LP_3281, LP_3448, LP_3611

Study: GSE23072
